# IGF1R_druginhibition_47_GSE14024

Organism: Homo sapiens
Source: Enrichr library Kinase Perturbations from GEO
Set type: genes differentially expressed after knockdown, knockout, mutation or overexpression of the named gene
Resource: http://www.ncbi.nlm.nih.gov/geo/

Up-regulated or higher (300):
AAR2 ACAT2 ACLY ACTG1 ADAMTS1 AHCYL2 AKR1A1 AKR1B1 ALDH1A1 ANKRD10 ANXA3 ANXA4 ARF3 ARHGAP17 ARHGAP23 ARHGAP32 ARHGEF12 ASB1 ATAD5 ATF3 ATP6V0C ATXN1 BCAP31 BCL2L15 BCL7A
BMPR2 BRAT1 BTG1 BYSL C11orf87 C14orf39 CACFD1 CACNG8 CACUL1 CASTOR1 CBX6 CCDC91 CCNI CCT2 CD28 CDC42SE2 CDC50B CDCA3 CDCA4 CDV3 CELF2 CFAP418 CGA CHIA CLBA1
CLDN22 CLEC6A CLGN CLN8 CLVS2 CNOT10 CNTROB COASY COL19A1 COL6A5 CORIN CPNE9 CRIP1 CRIPTO CRYZ CSMD1 CSTF2T CTU1 CYP51A1 DACH1 DCAF12 DCAF7 DDRGK1 DDX39A DDX6
DHRS3 DIP2C DLG5 DMP1 DNAJC11 DNASE2B DOCK2 DOCK6 DPYSL5 DUSP22 DYM EHD2 EID2 EIF2S3 EIF3F EIF3I EIF4G2 ELOVL5 EN1 ENPP6 ERMN ESYT2 ETNK1 FADS2 FAM76A
FARSB FDFT1 FKBP5 FLCN FNDC7 FSTL1 FYN GALNT6 GAP43 GART GDI2 GET1 GFRA2 GJA10 GLO1 GMEB1 GMPR2 GNPTAB GOLM2 GOSR1 GPD1L GPR15 GPR173 GRIA4 GRN
GSDMA HAO1 HINT1 HIPK3 HMGCR HMGCS1 HOXA10 IFNB1 IMPACT INTS14 IQSEC1 JPH2 KCNS2 KDM4A KIF13A KLHL20 LAPTM4B LGR5 LIPG LRP2 LSS LTB4R MAP1LC3B MAPK6 MBD1
MCC MCM6 MDH1 METTL21A MIF MINDY1 MMAB MMD MMP13 MOS MPZL1 MRPS23 MSANTD1 MSMO1 MTAP MTMR11 MTTP MVK MYADM NAALADL2 NAP1L1 NARS2 NCKAP1 NHERF1 NIPSNAP3A
NPHP4 NSDHL ODC1 OPRL1 OR51B2 PAG1 PANK3 PBXIP1 PCYT1A PDGFRB PEX16 PGD PGK1 PICALM PIGU PIP4P1 PITX1 PLAC8L1 PLXDC2 PLXNA1 POC1A POLDIP3 PPP4R1 PRKAA2 PRKACA
PRKCB PRKX PROSER1 PSAT1 PSEN1 PSMB1 PSMB4 PTGER1 PUM2 PXDN RAB11FIP5 RAB19 RALGPS2 RASL10A RBM45 RCOR1 RER1 RHOQ RMP64 RNASET2 RNF145 RNPS1 RPF1 RPL27A RPS9
RRAGC RRP15 RTN3 S1PR2 SAP30BP SC5D SCARF1 SCPEP1 SDK2 SELE SEMA5A SERPINA5 SERPINB6 SERPINE1 SET SFTPB SIAH2 SIX2 SLC1A4 SLC35B4 SLC39A6 SMCHD1 SNRNP40 SORD SOX4
SPRY4 SPTY2D1 SQLE SSUH2 STARD4 STMN1 STRN STX18 SYT11 TAGLN2 TCF19 TEF TERF2 TFAP4 TGM2 THBS1 THBS2 TM2D2 TM7SF2 TMC5 TMEM109 TMEM161A TMEM230 TMEM51 TOM1L1
TOX3 TREM1 TRIM14 TSC22D3 TSG101 UBE4B UCHL1 UGT8 UMOD UMPS VHL WDFY3 WDR82 WWC2 XPOT YBX3 ZBED3 ZFP57 ZFYVE27 ZIC2 ZNF267 ZNF346 ZNF652 ZNF784 ZNF879

Down-regulated or lower (300):
TOR3A, LDHC, WDR70, MYLK, B3GALT1, KLHDC10, PIK3C2A, RASAL2, CACNA2D1, ATAD2, PPIH, ENTPD3, GIT1, CAPN15, ATP5MC3, HAS2, SRP72, CBL, ROBO2, GLE1, CYB5R4, VCAN, CIMIP2A, OSTM1, MRPL47,
FAF2, DEPP1, RPAP2, INAFM1, NHSL3, ZNF329, CENPU, TRIM11, MORN1, SEC14L4, EXOC3, UPP2, TCN2, LIPT1, TMEM87A, RBL2, NUP88, ADGRL3, ARFIP1, TAGLN, VTA1, COPS9, VSTM2B, SAMHD1, GIN1,
CBFB, CPNE8, BRCC3, FOXO3, TCOF1, BBLN, SELENBP1, MMADHC, RNF17, SCN7A, SDHA, LMNB1, TOGARAM1, STYX, TBC1D5, ZNF24, HM13, NEK7, MARK1, ALKBH1, UBA1, ILF3, SAMD4A, UQCC1, WIPI1,
MAP2K1, SLC19A1, FOS, UFSP2, IGF1, MGP, MTFR2, TMCO5A, IRS1, NAIP, FAF1, UPF3A, VTI1B, CAPRIN1, ZFP28, ADAMTS2, GCNT2, FGGY, ZNF672, DHRS4, TRAF3IP2, RPGRIP1, ATP5PD, METTL23, DECR1,
TRIM32, CPD, RHOJ, TRIM67, AOPEP, WDR77, SNX2, TRIP12, FBXW11, FJX1, ISCA1, DCTN4, CHMP4B, TMEM239, SH3GLB2, ERN1, SREBF1, SNAPC1, CLIP3, POLR2F, EXTL2, RPN2, GPR149, SUGP1, TSLIG3A,
SRSF6, AATF, MXD3, CDC26, EGR1, FTH1, PTGR1, SRC, FAM162A, BAAT, LAMTOR1, DCAF13, CSNK1G1, MMGT1, MROH2B, ARIH1, KAT7, HAPLN1, SLC39A13, ATF7IP, SDHB, GJB1, SLPI, HIP1R, SKAP2,
CTSK, SHC2, CGAS, EMC3, PLEKHG1, PCOLCE, ACSL1, PBX4, SRSF4, IMP3, RPL31, TYRP1, KIF26B, AGAP2, THRA, DNAJB7, SAXO2, FUNDC1, VCAM1, KIN, LGALS1, PHKA1, LSP1, ADCY9, MICOS10,
ZC3H12A, CDC42EP1, NAA35, CSMD3, RPS3, KIAA1143, UQCC4, ATL2, OGG1, POLD3, WDR43, HEXIM2, ZBTB10, RNF149, BET1L, ZNF771, KCMF1, OAZ2, AZI2, TIAM1, TMEM273, ETFA, NDUFS1, CIB4, IP6K1,
SOCS5, KDELR3, VRK1, SUB1, TPRG1L, CYP26B1, ZDHHC21, PARVA, CALHM2, GSTM1, HSD11B2, RGS4, COX6A1, BMAL1, PKD2, SOX9, RFLNB, CEP41, SLC2A12, TUBB6, ZBTB16, UQCRHL, RFFL, CNOT11, CFDP1,
TP53RK, COL4A2, RBMS1, COPZ2, SLC25A46, ENTPD4, CYFIP1, KDELR1, LIN9, S100A4, SAFB, SNX22, KMT5B, ATP8B4, SELENOO, TCF12, RAPSN, TP53I13, MYCL, CHURC1, KRTDAP, PLCE1, DNALI1, AP4S1, RNF19B,
ONECUT1, NEIL3, MRPL21, POLR3E, PRELID3B, HPS1, PRPF4, CTC1, PRKAB1, CFAP20DC, ASIC5, PTN, C6orf15, MED13, PAIP2, SLC25A20, DEPDC5, FKBP9, DNAJC10, ETNPPL, FNDC10, PSMD14, EXOC4, RAD23A, MTREX,
HIC2, OSBP, GEMIN6, MRPS10, COL3A1, CNIH1, RNF146, HHIP, SFRP1, TBC1D8, GLOD4, JHY, KDM3A, SKA1, GPER1, OCIAD2, GPR137, BCL2, CNTN1, CA8, CINP, TSPAN6, FANCF, RABL3, CKAP2

Study: GSE14024
